Organism: Homo sapiens
Source: Harmonizome dataset CM4AI KOLF21J CRISPRi Gene Perturbation Atlas
Set type: gene perturbation
Association: gene-gene perturbation associations by differential expression of gene A following perturbation of gene B
Measurement: gene expression by RNA-seq

Increased expression (251):
PDE6A TSGA13 CD160 PDIA2 GFRA3 SLC35G6 TNNI1 TNNI2 RAB1B CASP4 GRXCR2 AZGP1 MUC6 PRICKLE4 YES1 SLC6A2 NPAP1 FAM167B ZSCAN5B ROBO4 CTRC LIPN ADGRE3 SCN2B SERPINA12
OSR2 AADACL4 TKTL1 SETSIP CRYGA B3GNT4 VSX1 AVP GALR2 TNFSF4 NMUR1 RTP3 SERTM1 HIC1 SPINK14 WNT8B NEU4 SSTR4 TNFSF10 RFPL2 RAPSN SFTPD SHISA7 CELA1 DLX4
PLK5 ZFP57 GPAT2 CATSPERH CLXN TMEM268 SMIM38 H3-5 STYXL2 PHF24 YIPF7 CXCL13 SIM1 FRG2C PDF ELOA2 CFAP276 SPMAP1 CSNK2A2IP SPMIP9 DRC5 OR2I1 SPEGNB SMIM32 IRF2-DT
CD8B2 MINDY4B GLYATL1B SMLR1 RSPH4A OR51M1 ZSWIM8 NXPE1 IRF5 CLDN9 MTNR1B OR2A5 LOC390937 P2RY2 TIMM17B CFHR5 STKLD1 C3orf80 CBLN2 UGT2B4 ABCA9 ACE2 MOV10L1 FRK PABPC1L2B
TAS1R2 TAS1R1 FAM131C GJD2 SLC45A2 CD96 FAM9B BRDT NPFFR1 SERINC5 NIPAL4 OSM HUS1B SNX31 RANBP3L CGB7 FAM209B NOSIP TMEM139 F2RL2 GOLGA6C KLHL41 CLC MR1 SMKR1
CNTF TCEA3 DNAH12 EXTL1 CST7 POF1B EFCAB3 ADORA3 LYL1 P2RX1 MUC7 TYR TSPAN19 ERVV-1 RASA4 KCNA2 CNR2 WNT4 ZNF835 GJC2 OR52N4 ITGAM NOTCH4 CAPSL ORM2
DMRTA2 SLCO2B1 EPHA2 AMN AMH B4GALNT2 ATP10B IDI2 CSDC2 MOS CYTH4 CHST5 TTC36 NRGN TCF21 OR13A1 FZD1 ACKR2 VTCN1 SLC28A1 MLC1 APOL6 LAMP5 CD86 OXER1
CACNA2D4 TUBAL3 TMEM45B PGM5 CLCF1 KRT13 KRT17 STAB1 SMIM22 FBXO39 ANKRD30B RORC TMEM132D SNAI2 OR9Q1 RERE KCNN2 NHS NHLRC3 IDI1 WWC1 SYDE2 EYA3 SEMA4A ZDHHC18
SELENOS NDUFS1 KCTD2 ZNF260 DDAH2 C1orf87 KCNA7 BTN1A1 SLC26A7 ZEB2 POU4F1 AP4E1 FGD3 SCAF8 RMND5B TES GKAP1 CASP3 MEGF9 ZNF587B MAP9 TEK MEX3C KDSR TRAPPC10
UBL4A COX15 RP1L1 RAD50 ZSWIM6 GALNT11 DIP2A WHRN NCKAP1 SMG8 DUSP15 CTNS RNF10 RSPH3 RND2 VPS13A ZNF776 PHF8 KATNB1 TCF25 ALG5 ZBED3 METTL13 BARD1 AK5
SARS2

Decreased expression (120):
- HCN3 (hyperpolarization activated cyclic nucleotide gated potassium channel 3)
- ASB14 (ankyrin repeat and SOCS box containing 14)
- ADPRHL1 (ADP-ribosylhydrolase like 1)
- CCDC117 (coiled-coil domain containing 117)
- GLDN (gliomedin)
- SLC35F4 (solute carrier family 35 member F4)
- CDKL1 (cyclin dependent kinase like 1)
- HYI (hydroxypyruvate isomerase (putative))
- CORO2A (coronin 2A)
- SYNPO (synaptopodin)
- PVALEF (parvalbumin like EF-hand containing)
- STYK1 (STY kinase 1)
- PFKFB1 (6-phosphofructo-2-kinase/fructose-2,6-biphosphatase 1)
- CYSRT1 (cysteine rich tail 1)
- RHOG (ras homolog family member G)
- ANGPTL7 (angiopoietin like 7)
- TNFSF9 (TNF superfamily member 9)
- LEKR1 (leucine, glutamate and lysine rich 1)
- ZBED6 (zinc finger BED-type containing 6)
- TRPM2 (transient receptor potential cation channel subfamily M member 2)
- CHRNB2 (cholinergic receptor nicotinic beta 2 subunit)
- OVCH2 (ovochymase 2)
- TNFSF13B (TNF superfamily member 13b)
- CCDC92 (coiled-coil domain containing 92)
- ATP13A4 (ATPase 13A4)
- PDZD9 (PDZ domain containing 9)
- BARX1 (BARX homeobox 1)
- UCP3 (uncoupling protein 3)
- CHL1 (cell adhesion molecule L1 like)
- RGS22 (regulator of G protein signaling 22)
- B3GNT9 (UDP-GlcNAc:betaGal beta-1,3-N-acetylglucosaminyltransferase 9)
- CYP26A1 (cytochrome P450 family 26 subfamily A member 1)
- SAMD11 (sterile alpha motif domain containing 11)
- RERGL (RERG like)
- IGSF23 (immunoglobulin superfamily member 23)
- RAD9B (RAD9 checkpoint clamp component B)
- LOXHD1 (lipoxygenase homology PLAT domains 1)
- TAS2R50 (taste 2 receptor member 50)
- FRAT1 (FRAT regulator of Wnt signaling pathway 1)
- EIF5AL1 (eukaryotic translation initiation factor 5A like 1)
- GABRR2 (gamma-aminobutyric acid type A receptor subunit rho2)
- MUC16 (mucin 16, cell surface associated)
- DNAAF6 (dynein axonemal assembly factor 6)
- ITPRID1 (ITPR interacting domain containing 1)
- SERTM2 (serine rich and transmembrane domain containing 2)
- MEPE (matrix extracellular phosphoglycoprotein)
- SPI1 (Spi-1 proto-oncogene)
- SBSPON (somatomedin B and thrombospondin type 1 domain containing)
- CDRT4 (CMT1A duplicated region transcript 4)
- CAPZA1 (capping actin protein of muscle Z-line subunit alpha 1)
- FLNC (filamin C)
- CPN1 (carboxypeptidase N subunit 1)
- ATPSCKMT (ATP synthase c subunit lysine N-methyltransferase)
- CYP4V2 (cytochrome P450 family 4 subfamily V member 2)
- LMBR1 (limb development membrane protein 1)
- ZNF850 (zinc finger protein 850)
- MAGED1 (MAGE family member D1)
- CASK (calcium/calmodulin dependent serine protein kinase)
- RAB24 (RAB24, member RAS oncogene family)
- GSTM3 (glutathione S-transferase mu 3)
- ABCG2 (ATP binding cassette subfamily G member 2 (JR blood group))
- MRPL40 (mitochondrial ribosomal protein L40)
- ZNF519 (zinc finger protein 519)
- LYSET (lysosomal enzyme trafficking factor)
- CALML4 (calmodulin like 4)
- HACD3 (3-hydroxyacyl-CoA dehydratase 3)
- RASSF7 (Ras association domain family member 7)
- MRPS35 (mitochondrial ribosomal protein S35)
- NUDCD2 (NudC domain containing 2)
- ZNF546 (zinc finger protein 546)
- ZNF296 (zinc finger protein 296)
- PRMT5 (protein arginine methyltransferase 5)
- TIMM50 (translocase of inner mitochondrial membrane 50)
- CACNB3 (calcium voltage-gated channel auxiliary subunit beta 3)
- CD164 (CD164 molecule)
- TBC1D9B (TBC1 domain family member 9B)
- MSRA (methionine sulfoxide reductase A)
- RSAD1 (radical S-adenosyl methionine domain containing 1)
- MBIP (MAP3K12 binding inhibitory protein 1)
- DLG4 (discs large MAGUK scaffold protein 4)
- RASAL2 (RAS protein activator like 2)
- DBF4B (DBF4B-CDC7 kinase regulatory subunit)
- RNF166 (ring finger protein 166)
- TMC5 (transmembrane channel like 5)
- CACTIN (cactin, spliceosome C complex subunit)
- MDK (midkine)
- RPL13 (ribosomal protein L13)
- SPEG (striated muscle enriched protein kinase)
- FAM131B (family with sequence similarity 131 member B)
- METTL26 (methyltransferase like 26)
- EIF3K (eukaryotic translation initiation factor 3 subunit K)
- MAP6D1 (MAP6 domain containing 1)
- ZNF335 (zinc finger protein 335)
- MLX (MAX dimerization protein MLX)
- ZNF549 (zinc finger protein 549)
- SPATA1 (spermatogenesis associated 1)
- MIA3 (MIA SH3 domain ER export factor 3)
- MTARC2 (mitochondrial amidoxime reducing component 2)
- SLC38A9 (solute carrier family 38 member 9)
- GLMP (glycosylated lysosomal membrane protein)
- CFAP92 (cilia and flagella associated protein 92 (putative))
- ANKLE2 (ankyrin repeat and LEM domain containing 2)
- SHLD3 (shieldin complex subunit 3)
- PPM1B (protein phosphatase, Mg2+/Mn2+ dependent 1B)
- RAB3GAP2 (RAB3 GTPase activating non-catalytic protein subunit 2)
- MCM6 (minichromosome maintenance complex component 6)
- MRPL57 (mitochondrial ribosomal protein L57)
- CUZD1 (CUB and zona pellucida like domains 1)
- EPHA5 (EPH receptor A5)
- LINGO1 (leucine rich repeat and Ig domain containing 1)
- TPX2 (TPX2 microtubule nucleation factor)
- ZNF93 (zinc finger protein 93)
- BCAR3 (BCAR3 adaptor protein, NSP family member)
- CACNA1G (calcium voltage-gated channel subunit alpha1 G)
- DUSP11 (dual specificity phosphatase 11)
- SLC38A4 (solute carrier family 38 member 4)
- RMDN1 (regulator of microtubule dynamics 1)
- SNRPB2 (small nuclear ribonucleoprotein polypeptide B2)
- RNFT1 (ring finger protein, transmembrane 1)
- NPDC1 (neural proliferation, differentiation and control 1)

Set: INPPL1
inositol polyphosphate phosphatase-like 1. The protein encoded by this gene is an SH2-containing 5'-inositol phosphatase that is involved in the regulation of insulin function. The encoded protein also plays a role in the regulation of epidermal growth factor receptor turnover and actin remodelling. Additionally, this gene supports metastatic growth in breast cancer and is a valuable biomarker for breast cancer. [provided by RefSeq, Jan 2009] (NCBI Entrez Gene Database, 3636)
